# vincristine_LS 180

Organism: Homo sapiens
Source: Harmonizome dataset Tahoe Therapeutics Tahoe 100M Perturbation Atlas
Set type: drug perturbation
Association: gene-drug perturbation associations by differential expression of gene following drug perturbation
Measurement: gene expression by RNA-seq

vincristine perturbation in LS 180 cell line (Tahoe Therapeutics)

Increased expression (100):
- LMO7 (LIM domain 7)
- HSP90B1 (heat shock protein 90 beta family member 1)
- ERRFI1 (ERBB receptor feedback inhibitor 1)
- ATXN1 (ataxin 1)
- TPM4 (tropomyosin 4)
- LDHA (lactate dehydrogenase A)
- ITGA2 (integrin subunit alpha 2)
- HSP90AA1 (heat shock protein 90 alpha family class A member 1)
- SAMD4A (sterile alpha motif domain containing 4A)
- RPL3 (ribosomal protein L3)
- ASPH (aspartate beta-hydroxylase)
- MYO5B (myosin VB)
- EXT1 (exostosin glycosyltransferase 1)
- AKAP12 (A-kinase anchoring protein 12)
- AHNAK (AHNAK nucleoprotein)
- ANXA2 (annexin A2)
- MYH9 (myosin heavy chain 9)
- SVIL (supervillin)
- FLNB (filamin B)
- GPRC5A (G protein-coupled receptor class C group 5 member A)
- LRRFIP1 (LRR binding FLII interacting protein 1)
- FTL (ferritin light chain)
- DCBLD2 (discoidin, CUB and LCCL domain containing 2)
- YWHAZ (tyrosine 3-monooxygenase/tryptophan 5-monooxygenase activation protein zeta)
- HERC4 (HECT and RLD domain containing E3 ubiquitin protein ligase 4)
- FHIP1A (FHF complex subunit HOOK interacting protein 1A)
- ITGB1 (integrin subunit beta 1)
- SRRM2 (serine/arginine repetitive matrix 2)
- TES (testin LIM domain protein)
- VEGFA (vascular endothelial growth factor A)
- EEF2 (eukaryotic translation elongation factor 2)
- DSPP (dentin sialophosphoprotein)
- FLNA (filamin A)
- ACTG1 (actin gamma 1)
- HSP90AB1 (heat shock protein 90 alpha family class B member 1)
- JMJD1C (jumonji domain containing 1C)
- NDRG1 (N-myc downstream regulated 1)
- RPL13A (ribosomal protein L13a)
- MYL6 (myosin light chain 6)
- HSPA5 (heat shock protein family A (Hsp70) member 5)
- TMSB4X (thymosin beta 4 X-linked)
- ANXA1 (annexin A1)
- DYNC1H1 (dynein cytoplasmic 1 heavy chain 1)
- HSPA8 (heat shock protein family A (Hsp70) member 8)
- TRIO (trio Rho guanine nucleotide exchange factor)
- RPL18A (ribosomal protein L18a)
- KLF6 (KLF transcription factor 6)
- S100A6 (S100 calcium binding protein A6)
- SOX4 (SRY-box transcription factor 4)
- CANX (calnexin)
- RPS4X (ribosomal protein S4 X-linked)
- PLEC (plectin)
- NEBL (nebulette)
- MACF1 (microtubule actin crosslinking factor 1)
- PARD3 (par-3 family cell polarity regulator)
- SMYD3 (SET and MYND domain containing 3)
- CALR (calreticulin)
- LPP (LIM domain containing preferred translocation partner in lipoma)
- SPTAN1 (spectrin alpha, non-erythrocytic 1)
- TXNIP (thioredoxin interacting protein)
- USP53 (ubiquitin specific peptidase 53)
- TJP1 (tight junction protein 1)
- S100A10 (S100 calcium binding protein A10)
- SPTBN1 (spectrin beta, non-erythrocytic 1)
- TRPS1 (transcriptional repressor GATA binding 1)
- APP (amyloid beta precursor protein)
- APLP2 (amyloid beta precursor like protein 2)
- ARHGAP29 (Rho GTPase activating protein 29)
- RND3 (Rho family GTPase 3)
- PDIA4 (protein disulfide isomerase family A member 4)
- EPS8 (EGFR pathway substrate 8, signaling adaptor)
- ERO1A (endoplasmic reticulum oxidoreductase 1 alpha)
- PALLD (palladin, cytoskeletal associated protein)
- ZSWIM6 (zinc finger SWIM-type containing 6)
- ABTB2 (ankyrin repeat and BTB domain containing 2)
- GULP1 (GULP PTB domain containing engulfment adaptor 1)
- LYST (lysosomal trafficking regulator)
- CEACAM5 (CEA cell adhesion molecule 5)
- SLC38A2 (solute carrier family 38 member 2)
- CXCL8 (C-X-C motif chemokine ligand 8)
- PTPRK (protein tyrosine phosphatase receptor type K)
- MANF (mesencephalic astrocyte derived neurotrophic factor)
- DAAM1 (dishevelled associated activator of morphogenesis 1)
- SLC9D1 (solute carrier family 9 member D1)
- MYOF (myoferlin)
- FTH1 (ferritin heavy chain 1)
- ADAM9 (ADAM metallopeptidase domain 9)
- SH3RF2 (SH3 domain containing ring finger 2)
- PPP1R15A (protein phosphatase 1 regulatory subunit 15A)
- PTEN (phosphatase and tensin homolog)
- HMGCS1 (3-hydroxy-3-methylglutaryl-CoA synthase 1)
- TPM3 (tropomyosin 3)
- DST (dystonin)
- CLOCK (clock circadian regulator)
- MAL2 (mal, T cell differentiation protein 2)
- ARFGEF3 (ARFGEF family member 3)
- RTN4 (reticulon 4)
- TSC22D2 (TSC22 domain family member 2)
- DUSP4 (dual specificity phosphatase 4)
- MBNL2 (muscleblind like splicing regulator 2)

Decreased expression (100):
- PTMA (prothymosin alpha)
- ATP1B1 (ATPase Na+/K+ transporting subunit beta 1)
- NPSR1 (neuropeptide S receptor 1)
- NALF1 (NALCN channel auxiliary factor 1)
- SLC12A2 (solute carrier family 12 member 2)
- GAPDH (glyceraldehyde-3-phosphate dehydrogenase)
- RPL35A (ribosomal protein L35a)
- TPT1 (tumor protein, translationally-controlled 1)
- GPHN (gephyrin)
- GMDS (GDP-mannose 4,6-dehydratase)
- CEMIP (cell migration inducing hyaluronidase 1)
- LOC102724023 (glutamine amidotransferase class 1 domain containing 3B)
- RPS24 (ribosomal protein S24)
- SLC7A11 (solute carrier family 7 member 11)
- TUBB4B (tubulin beta 4B class IVb)
- TNS4 (tensin 4)
- NFIA (nuclear factor I A)
- ALCAM (activated leukocyte cell adhesion molecule)
- TUBA1B (tubulin alpha 1b)
- TRIM2 (tripartite motif containing 2)
- H1-0 (H1.0 linker histone)
- FAT1 (FAT atypical cadherin 1)
- IER3 (immediate early response 3)
- MUC6 (mucin 6, oligomeric mucus/gel-forming (gene/pseudogene))
- TUBB (tubulin beta class I)
- GRIN2B (glutamate ionotropic receptor NMDA type subunit 2B)
- FERMT1 (FERM domain containing kindlin 1)
- PDE4D (phosphodiesterase 4D)
- RPL37A (ribosomal protein L37a)
- PKP2 (plakophilin 2)
- GREB1L (GREB1 like retinoic acid receptor coactivator)
- ITPR2 (inositol 1,4,5-trisphosphate receptor type 2)
- EPCAM (epithelial cell adhesion molecule)
- MAML2 (mastermind like transcriptional coactivator 2)
- MLEC (malectin)
- KLK10 (kallikrein related peptidase 10)
- RPL23 (ribosomal protein L23)
- MUC5AC (mucin 5AC, oligomeric mucus/gel-forming)
- TFF1 (trefoil factor 1)
- NCOR1 (nuclear receptor corepressor 1)
- GCC2 (GRIP and coiled-coil domain containing 2)
- RPS27A (ribosomal protein S27a)
- RPL9 (ribosomal protein L9)
- NFAT5 (nuclear factor of activated T cells 5)
- MYO1E (myosin IE)
- CCND1 (cyclin D1)
- HSPD1 (heat shock protein family D (Hsp60) member 1)
- HMGA1 (high mobility group AT-hook 1)
- SCD (stearoyl-CoA desaturase)
- FHIT (fragile histidine triad diadenosine triphosphatase)
- PIGR (polymeric immunoglobulin receptor)
- RAD51B (RAD51 paralog B)
- TFF3 (trefoil factor 3)
- KPNB1 (karyopherin subunit beta 1)
- SAMD5 (sterile alpha motif domain containing 5)
- PPP2R5C (protein phosphatase 2 regulatory subunit B'gamma)
- VDAC1 (voltage dependent anion channel 1)
- PRSS3 (serine protease 3)
- KIF5B (kinesin family member 5B)
- HDAC2 (histone deacetylase 2)
- TUBA1C (tubulin alpha 1c)
- MDM2 (MDM2 proto-oncogene)
- RPLP0 (ribosomal protein lateral stalk subunit P0)
- MSI2 (musashi RNA binding protein 2)
- TANC1 (tetratricopeptide repeat, ankyrin repeat and coiled-coil containing 1)
- KRT8 (keratin 8)
- TM9SF3 (transmembrane 9 superfamily member 3)
- RPS6 (ribosomal protein S6)
- FOS (Fos proto-oncogene, AP-1 transcription factor subunit)
- ARHGAP32 (Rho GTPase activating protein 32)
- CDK6 (cyclin dependent kinase 6)
- EGR1 (early growth response 1)
- EIF5B (eukaryotic translation initiation factor 5B)
- RAB10 (RAB10, member RAS oncogene family)
- RPS8 (ribosomal protein S8)
- NAP1L1 (nucleosome assembly protein 1 like 1)
- SERINC5 (serine incorporator 5)
- SMARCC1 (SWI/SNF related BAF chromatin remodeling complex subunit C1)
- LAMA4 (laminin subunit alpha 4)
- EEPD1 (endonuclease/exonuclease/phosphatase family domain containing 1)
- BIRC6 (baculoviral IAP repeat containing 6)
- PCK1 (phosphoenolpyruvate carboxykinase 1)
- RHPN2 (rhophilin Rho GTPase binding protein 2)
- VCL (vinculin)
- NT5C2 (5'-nucleotidase, cytosolic II)
- RPS13 (ribosomal protein S13)
- RPS23 (ribosomal protein S23)
- CPT1A (carnitine palmitoyltransferase 1A)
- RPL11 (ribosomal protein L11)
- S100A9 (S100 calcium binding protein A9)
- RPL36A (ribosomal protein L36a)
- ATP5F1B (ATP synthase F1 subunit beta)
- NUCKS1 (nuclear casein kinase and cyclin dependent kinase substrate 1)
- TAS2R14 (taste 2 receptor member 14)
- GPA33 (glycoprotein A33)
- ROCK2 (Rho associated coiled-coil containing protein kinase 2)
- RPL31 (ribosomal protein L31)
- LOC112694756 (uncharaterized LOC112694756)
- HSD17B12 (hydroxysteroid 17-beta dehydrogenase 12)
- CACNB2 (calcium voltage-gated channel auxiliary subunit beta 2)
